SLC25A51
Homo sapiens, CM4AI KOLF21J CRISPRi Gene Perturbation Atlas, Harmonizome

Up-regulated genes (243):
ACKR3, ACOT1, ACTC1, ACTR1A, ADAM7, ADNP, ALOX15, AMH, AMIGO2, ANKRD62, APOL4, ARHGAP9, ARK2N, ARTN, ASB12, ASCL2, ATP2B2, ATP2B3, AUNIP, BCL2L15, BDKRB2, BMP5, BTK, BTNL8, C16orf86,
C17orf113, C1orf146, C1orf202, C5AR1, CAMK1, CAMP, CATSPERB, CBY2, CCDC197, CCDC69, CCL27, CCN3, CCN5, CD3E, CD4, CD86, CDH22, CDH23, CETP, CFAP299, CFAP47, CH25H, CHRM4, CIITA, CLEC4C,
COX8C, CPZ, CRH, CRHR1, CSRNP1, CST11, CSTA, CTSE, DCAF12L1, DEGS2, DERPC, DNASE1L2, DRC5, DUSP9, DVL1, EN1, EQTN, ERFE, ERVFRD-1, F2, FABP7, FAM3D, FAM90A1, FARSB, FCN3,
FGF9, FGG, FIBIN, FMOD, FNDC9, FRK, FUT3, GALNT15, GH2, GLI4, GLUD2, GNAT1, GPBAR1, GPR183, GPR83, GPSM2, GSDME, GSTA1, H3-7, H3C14, HLA-DOB, HPS4, HSPB2, HTR3E, IFIT3,
IL1R1, IL5, INSM1, ITGB7, JCAD, KASH5, KCNJ8, KCNK4, KIF19, KLF9, KLHL10, KLK3, LCNL1, LIPF, LOC112694756, LRRC23, LRRN4, LY96, MAB21L3, MAGEB17, MAP3K19, MAPK8IP2, MARCHF10, MBP, MFAP4,
MGMT, MMP13, MMP20, MNT, MPO, MSH4, MSR1, MT1H, MUCL3, MUSK, MYO16, MYT1L, NDUFB8, NECTIN4, NHLRC1, NKX2-5, NLRP1, NTMT2, NUTM2B, OC90, OIT3, OR14A2, OR56A4, OR8D4, OSTN,
P2RX4, PCDHAC2, PCDHB10, PCNX3, PCP4, PCSK1, PDCD1LG2, PENK, PLA2G2C, PLD5, PLK5, PLVAP, PNLIPRP1, PRELP, PRR15L, PSMB2, PSTPIP1, QSOX2, RAB7B, RAG2, RBM20, RDH8, REXO2, RGS18, RHEX,
RLN1, RND2, RNF222, RRAD, RRP1, SARDH, SCRT2, SEMA3G, SERPINE1, SGCD, SIRT1, SLAMF1, SLC14A1, SLC22A7, SLC25A45, SLC5A1, SLITRK6, SMIM11, SMIM47, SNX31, SPATS1, ST3GAL3, STAB1, STMND1, SULT2B1,
SVEP1, SYT15, TACSTD2, TAS2R5, TEX12, TG, TGM2, TGM4, THRSP, TLN2, TM4SF5, TMEM121, TMEM165, TMEM185A, TMEM201, TMEM216, TMEM233, TMEM272, TMEM31, TMEM82, TMPRSS13, TOMM20L, TOPAZ1, TPRX1, TRIM36,
TRPM2, TSPAN19, TSSK1B, TTC22, TUBB8, UBE2Z, UNC45B, UNK, UPK1B, VRK2, VSX1, WDR59, WRNIP1, ZMYM3, ZNF333, ZNF416, ZNF593OS, ZPBP
